# CHRM1 knockdown 96h A375

Organism: Homo sapiens
Source: Enrichr library L1000 Kinase and GPCR Perturbations
Set type: genes differentially expressed after knockdown, knockout, mutation or overexpression of the named gene
Resource: https://clue.io/

Up-regulated or higher (300):
ABCC9, ABRAXAS2, ACTA1, ADAM17, ADAM5, ADSL, AFDN, AFF2, AHSA1, AKAP11, AMPD2, ANKZF1, APAF1, APEX1, APIP, APOL6, ARB2A, ARFGAP3, ARL4D, ARMC1, ATOSB, ATXN3, B4GALT3, BBX, BCL2L13,
BLCAP, BRD7P3, BTK, BTN2A2, C1QL1, C1QTNF1, C2CD2, CACNA1B, CACNA2D1, CAMSAP1, CASP5, CCDC28A, CCDC90B, CCN3, CD22, CD226, CDK13, CEP83, CFAP298, CFAP410, CFAP44, CGRRF1, CINP, CLBA1, CLEC4A,
CLSPN, CNTLN, CSGALNACT2, CTAGE9, CXXC4, CYB5R1, CYBB, CYP2A7, CYP4A11, CYTH4, DDR1-DT, DDX1, DENND6B, DOCK6, DTWD1, DVL1, DYM, EBLN2, EDRF1, EFCAB14, EFNA2, EIF3H, EIF4A3, ELP6, ENOX2,
ENTPD7, EPCIP, ERC2, ETV3, EXO5, EXT1, FAM193B, FAM204A, FAM20B, FBXO3, FBXW4P1, FCF1, FETUB, FEZ2, FEZF2, FUT3, GABRR1, GART, GEMIN8, GLE1, GON4L, GOSR1, GOT1, GPR176, GPR68,
GPR75, GRIK3, GTPBP4, H2AC15, H4C7, HCG4B, HEXB, HIVEP1, HK1, HOXA10, HOXB8, HOXB9, HOXD9, HRC, HSP90AA1, HSPBAP1, HTN1, IFT56, IL10, IL1A, IL36R, ILRUN, INHA, INHBA, INTS1,
KCNA4, KCNG2, KCNK13, KCTD5, KDM7A, KHDC4, KLF2, KLF8, KRT33B, KXD1, LARP6, LCN1, LCOR, LLPH, LOC100130354, LOC100170939, LOC647070, LOC729799, LPAR3, LRRC20, LRRC31, LSM7, LY75, LYRM9, MAGIX,
MAP1LC3B, MAP3K13, MARCHF3, MAX, MED13L, METTL13, MFAP3L, MFGE8, MGC12488, MMP27, MRPS2, MSL2, MTAP, MTIF2, MX1, MYBPC2, MYC, MYCNOS, MYH15, NAT9, NDUFA8, NDUFAF1, NFKB2, NGLY1, NOL12,
NPC1, NRDE2, NUFIP1, OR7C1, OR7E24, ORC3, PAX8, PCDHGA8, PDHX, PDPR, PDSS2, PEX5L, PGPEP1, PHLPP1, PIERCE1, PIH1D1, PIP4K2C, PITPNM3, PKM, PLEKHB2, POLR1E, POLR2J4, POMC, PPM1B, PPP3CB,
PPP4R3B, PRAMEF11, PREPL, PSAT1, PSG9, PUM3, QKI, QTMAN, RABGAP1L, RALGPS1, RANBP10, RAP1GAP, RASAL2, RBFA, RBPJ, REX1BD, RIMS2, RIOX2, RPL10A, RPL23AP7, RPS23, RPS6KA5, RPS6KA6, RPSA, RUSF1,
SCIN, SCYL3, SEC14L4, SEC23A, SEM1, SENP2, SFI1, SGMS1, SH3TC2, SHOX, SLC24A1, SLC4A5, SLC68A1, SNAPC3, SND1-IT1, SNHG3, SNRK, SPAM1, SPART, SPRR3, SQOR, STAM2, STK11, STOML1, TAAR2,
TASL, TBC1D2, TBC1D30, TBC1D8, TBCB, TCF20, TDRD12, THPO, TICAM1, TKFC, TNFRSF4, TP53I11, TPP2, TRAF3IP2, TRAF6, TRPA1, TSPYL2, TTC1, TTC12, TTF1, TTLL5, TTPA, TTPAL, TUBGCP4, TWF1,
TXNIP, TYW2, UPK2, UROD, USP6, UTP18, WDR46, WIZ, WRNIP1, XIAP, XYLB, ZBTB43, ZFP30, ZNF14, ZNF189, ZNF197, ZNF205-AS1, ZNF287, ZNF343, ZNF350, ZNF358, ZNF562, ZNF587, ZNF814, ZNF839

Down-regulated or lower (300):
ADAM8 CFAP70 CEMP1 OR1E1 SLC14A2 FAM66D NPAS1 BCL2L11 L1CAM FAM131B MYH10 SLC26A1 FKBP1B CDH18 TAL1 EMP2 IFNA10 ASIP SLC30A5 CUL1 EPO EHMT1 ITPK1 LOC100294145 GTF3C2
ATF7 IQCC CLEC2D HCFC1 RB1 TTLL3 SCARF1 POMT1 H1-4 HR PDE1C NTN3 TARBP2 ERP44 CPNE6 CACNA1S GPR45 CPLX2 NPTN CXCR3 DENND1A AKAP3 GBX1 ADRA2C FGB
FGD1 TNXB PRLH LOC440792 SLC12A3 CACNA1F SEPHS1 ADGRF1 PRKCG CBX8 HROB SEPTIN11 FABP2 CRYGC KIR2DL3 GNB5 NEIL3 NAGLU FKRP FGF18 LY6G5C SPAG9 MTNR1B KIDINS220 CNKSR2
SNX4 RETSAT TMEM43 DHX9 SOX14 PPP4R2 PPP2R5A TMED5 VPREB3 DALRD3 USP39 TMEM164 SLC22A14 RORB TACR2 STMN3 HNF1B CD6 DNAJB12 TUBD1 PNLIPRP2 CHAT HYDIN PIGQ HNF4A
SIKE1 PDIA4 ABHD6 IRGC POM121L2 PVT1 GNAT3 SCLY ST3GAL5 KCNC2 IDH3G CACNB1 IL11RA MAP1LC3C RAB26 ATF5 INO80B EPB41L4B NEU3 SMPD1 ITGA7 RFTN1 PRSS2 FUT5 AKR7A3
OR3A2 TMPRSS5 DRG2 ADPGK TMEM97 UBE2I CPA2 ASH2L HDAC3 MADD RPS6KA1 THAP11 RECQL5 ASCL3 STRN HNF1A CXCR5 KANK1 CDH20 ZNF428 LOC100128640 MECP2 PRIM1 MTHFR QTRT2
AURKB TNNC1 HTR7 TMEM109 CNR2 FRS3 OTUD7B GFER XRCC2 TMPO TRAPPC9 NDUFB3 OPCML SLC66A1 FGF6 CREBZF DNASE1L1 KIR3DX1 RPS14 CEP41 ZXDB SIDT2 ATXN2L LMX1B SLC39A8
DDOST PGAP6 PRORP PLXNA3 KAZALD1 KIF25-AS1 PAX9 FOXE3 SLC25A23 CHD8 DPH2 NDUFAF5 XPNPEP2 SELENOF OTOR HMHB1 CDK2 RHBG TNFRSF1A SEZ6L2 HTR6 PCDHA5 DNM1 MTNAP1 BAIAP3
KIF1A DDX23 BUB1 ASAP3 NKAIN1 FZR1 PAPPA2 GALK1 ATF2 NECTIN1 PHTF1 STAT4 TAF4 CHRM4 IGHV5-78 GNAT1 SEMA6C P2RY4 ZBTB7A TYR CHRNA5 GPR25 AKAP6 PIGK C13ORF41
BRME1 ZBTB32 PHF10 SNX7 CLN8 JAK3 NSD3 KCNQ4 CRP BACH2 ADAM10 ADCY10 ATP8B3 MAPRE2 RBPJL SIGLEC6 MBL1P ICMT AQP2 ADAMTS6 RNPEPL1 MAPK8IP1 B4GALT6 KLF4 PSEN1
SNTB2 CCDC28B CPS1-IT1 SOX1 SERINC1 CHRNA6 NUP205 RSAD2 ZDHHC18 BORCS8 CENPS PLEKHH3 SCG3 CEACAM21 PGK1 RNFT1 RGS9 LRRC37BP1 TRGV5 MNMIP1 RAB27B ARMCX5 H2AX MMP17 CRIP2
SLC16A10 CADM4 STUB1 CCN1 F12 GNAS KIF15 TAS2R14 PRKACG LMTK2 RAD51 HIC1 PSPN JADE2 LOC100131532 IL1RAPL2 GDE1 TREX2 MAP7D3 PCDHA10 DNAJC11 ACAA2 CDR2L NENF SYNC
